Set: 2-NITROPROPANE
Species: Homo sapiens
Database: Enrichr library LINCS L1000 Chem Pert Consensus Sigs
Set type: genes differentially expressed after treatment with a drug or compound
Resource: https://maayanlab.cloud/sigcom-lincs/#/Download

Up-regulated or higher (248):
ABLIM1, ACSL1, ACVR1B, ADCY1, ADO, AK4, ALAD, ALAS2, ANKRD10, AQP3, ARPC5L, ATP1A3, ATP2B2, BEX1, BPI, BRCC3, BRD4, BSPRY, C3, CA12, CA2, CARTPT, CCDC47, CCNF, CDS1,
CEP70, CES1, CFB, CFTR, CHGB, CITED2, CLC, CLIC3, CRISPLD2, CRYM, CSNK1A1, CTPS1, CTSS, CTSV, DACH1, DCTN4, DDX21, DEFA4, DEFB1, DHCR24, DHCR7, DNAJA3, DNAJC6, DPP8, DPYSL3,
DRAM1, DSTN, ECE1, ECPAS, EHF, EIF5B, ELANE, ELF1, ENPP2, ENPP4, EPPK1, ESRRG, FA2H, FAM120A, FAM171A1, FBP1, FBXW7, FEM1B, FGFR3, FKBP5, FOXN3, FRAT2, FXYD3, GABARAPL1, GABBR2,
GABRA1, GALNT7, GATM, GNG3, GNG4, GOLM1, GPI, GPM6A, GRAMD1C, GRB14, GRIA1, GRIA2, GTF3A, GULP1, HAL, HECA, HMGB2, HOPX, HOXC6, IARS2, ICA1, IDH2, IDH3B, IDI1, IFI30,
IFITM1, IFRD2, IGHMBP2, INSIG1, INSR, IRS2, KCNK3, KIF1B, KIF20A, KIFC1, KLK7, KRT17, KRT23, LAMP5, LAPTM4B, LGALS4, LPIN2, LRRN3, LTF, LUM, MAP7, MEIS1, MGLL, MGP, MICAL2,
MPO, MS4A3, MYB, MYT1L, NDC80, NEFH, NEFM, NEK2, NEMP1, NFIB, NHERF1, NLRP2, NSG2, NUAK1, OPTN, PCDH9, PCMTD2, PCNA, PCSK1, PCYOX1L, PDZK1IP1, PER3, PGD, PI3, PIK3IP1,
PIP5K1B, PLAAT3, PLAAT4, PLBD1, PLEKHJ1, PLK1, PODXL, PPIG, PPP1CC, PRPF19, PRPF4, PRR15L, PRSS3, PSPC1, PTCH1, PTGDS, PTGIS, PVALB, RAB11FIP1, RAB25, RAD23B, RASSF2, RBM47, RBP1, RCAN2,
RELB, RETREG1, RGS7, RHCG, RNF6, S100A12, S100A9, SCD, SCG3, SEMA3C, SEMA4D, SERPINA3, SERPINB7, SERPINI1, SET, SFRP4, SH3YL1, SLA, SLC17A7, SLC22A4, SLC2A5, SLC31A2, SLC37A4, SLC4A1, SLC7A1,
SLPI, SMC1A, SMC2, SNAP25, SNX5, SPINK1, SPINT2, SPRR1A, SPRR1B, SPRR2B, SPRR3, SPTLC1, ST14, STAR, STMN2, STOM, SULF1, SV2B, SYN1, SYNE2, SYT1, TARP, TBC1D1, TESC, TFF1,
TFRC, TJP2, TNFSF10, TNIP1, TNPO3, TNS1, TOB1, TRAF5, TROAP, TSC22D3, TSPAN8, TTC39A, TYMS, UCHL1, UPF3B, VLDLR, VSNL1, WASHC4, WNT4, XK, ZBTB16, ZNF185, ZNF281

Down-regulated or lower (247):
A2M, ABCC2, ACAA1, ACOT9, ADGRG2, ADH1B, AHR, AHSG, AIM2, AKR1B1, AMIGO2, AMPD2, ANXA10, ANXA5, AP1S2, ARMCX2, ARMCX6, ASPH, ATP2B1, ATP8B1, BCHE, BEX3, C1GALT1, CADM1, CAPRIN2,
CASD1, CASP2, CASP8, CCL20, CCN1, CCN2, CD36, CD69, CD99, CDK2AP1, CDO1, CEP170, CHST15, CIB1, COG7, COL4A3, CREB3L2, CSRP2, CXCL10, CXCL2, CXCL8, DAAM2, DAD1, DCAF16, DDX3Y,
DHRS2, DKK1, DLC1, DNM1L, DOCK4, DOK5, DPYSL2, DROSHA, DSE, DUSP22, DUSP4, DUSP6, ECI2, EFHD2, EHD4, EIF1AY, ETV5, F2RL1, FCGBP, FN1, FOSL1, FOXD1, FOXF2, FSCN1, FST,
FXYD5, G3BP1, GALNT1, GAS2, GLRX, GNG11, GPM6B, GPR137B, GRSF1, GSTA4, HMG20B, HMGA2, HMGCS1, HOMER1, HS2ST1, HYAL1, ID3, ID4, IDS, IER3, IFI16, IFI27, IFI6, IGF2BP3, IGSF1,
IL1A, IL1B, IRF4, IRF9, ITGA4, ITIH2, ITM2A, ITM2C, KCNJ2, KCTD12, KDELR3, KDM5D, KLF2, KMO, KRT81, KYNU, LAMA3, LDB2, LDOC1, LPAR6, LPCAT1, LPXN, LRRC37A3, LSM5, LSP1,
MAGEA12, MAGEA3, MAGEA6, MAMLD1, MBIP, MDFIC, MFAP2, MFSD12, MIA, MLLT11, MMP13, MSX1, MX1, MYC, NDN, NEDD9, NES, NOTCH2NLA, NPIPB3, NPTX2, NR3C1, NRP1, OPN3, OSBPL10, OSBPL8,
PAK1IP1, PCOLCE2, PCP4, PCTP, PDGFRL, PDLIM4, PEG10, PFN2, PHLDA1, PHLDA2, PID1, PIGP, PIPOX, PIR, PLAU, PLEKHA5, PLXNA1, PON2, POPDC3, PPIB, PPP1R3C, PTHLH, PTN, RADX, RALGAPA1,
RBP4, REX1BD, RGL1, RHOC, RLN2, RNF125, RNF128, RPS4Y1, RPS6KA3, RRM2, SCAF4, SERPINB9, SERPIND1, SERPINE2, SGCE, SH2B3, SH3BGRL3, SIX2, SKAP2, SLC14A1, SLC20A1, SLC2A10, SLC38A6, SLC7A11, SMS,
SMURF2, SNAI2, SPOCK1, SPON2, SPRY4, SRPX, SSX1, ST3GAL5, STAB1, STK10, STK26, STRN3, STUB1, SULT2A1, SYNM, TARDBP, TBC1D8, TBL1X, TBX3, TCEAL9, TCF7L2, TFPI, TGFBI, TGFBR2, TIMP3,
TNC, TNFRSF12A, TNFRSF1A, TNNT1, TPBG, TXNIP, TYR, UBFD1, UPP1, USP9Y, VASP, VEGFA, WWTR1, YARS2, ZBED2, ZC2HC1A, ZFHX4, ZFP36L1, ZNF160, ZNF512B, ZNF652, ZNF706
